Organism: Homo sapiens
Source: Harmonizome dataset CMAP Signatures of Differentially Expressed Genes for Small Molecules
Set type: small molecule perturbation
Association: gene-small molecule associations by differential expression of gene following small molecule perturbation
Measurement: gene expression by microarray

Increased expression (99):
STIM1, CASK, PDE8A, RNF126P1, DGAT1, APOE, SLC68A1, NPRL3, BAHCC1, GBF1, FLNB, PPFIBP2, STXBP6, NIPAL2, DVL2, ATP13A2, MAGEF1, AREG, ARHGAP35, ATAT1, TECPR2, ZNF668, TMEM53, DYRK3, ZNF286A,
FAM114A1, CFAP410, SUGP1, RECQL5, METRN, RAP1GAP, RTL10, NRCAM, ZC4H2, CLSPN, FHIP2B, ADGRL3, TLE4, FZD7, SCARB2, CHD3, ADCY9, C3orf18, VAMP2, PLA2G6, SPAG4, DHX34, PDE4DIP, PAPOLA, RPRM,
ARHGAP33, PBX2, BRD4, PROCR, AKR7A3, F13A1, ERMAP, AHCYL1, GABARAPL1, STAG3L4, SLC19A1, PLK3, NT5DC3, MAP4, SIGLEC7, RRP1B, PML, FBXO11, MAGED2, SPIDR, ABCA7, KCTD13, INF2, TGFBR3, TTC38,
ARL1, NDRG3, PIPOX, ICAM4, C2CD2L, CGREF1, RPS6KB2, CACNB1, ZNF34, HMOX2, FMOD, CEP41, HRAS, IL1RAPL2, GLG1, SIRT5, COQ7, LPAR2, KCTD2, EEIG1, IL1RAP, ARR3, GEM, RTEL1

Decreased expression (97):
- TUBA3C (tubulin alpha 3c)
- FOSB (FosB proto-oncogene, AP-1 transcription factor subunit)
- TAF4B (TATA-box binding protein associated factor 4b)
- CPNE1 (copine 1)
- C2CD2 (C2 calcium dependent domain containing 2)
- ZNF136 (zinc finger protein 136)
- GAB2 (GRB2 associated binding protein 2)
- FAM222B (family with sequence similarity 222 member B)
- PCYOX1 (prenylcysteine oxidase 1)
- CCRL2 (C-C motif chemokine receptor like 2)
- GSTCD (glutathione S-transferase C-terminal domain containing)
- ACVR2B (activin A receptor type 2B)
- RFX7 (regulatory factor X7)
- PAQR6 (progestin and adipoQ receptor family member 6)
- SKI (SKI proto-oncogene)
- SNORA21 (small nucleolar RNA, H/ACA box 21)
- N4BP2L2-IT2 (N4BPL2 intronic transcript 2)
- NT5E (5'-nucleotidase ecto)
- HCFC2 (host cell factor C2)
- AP1G1 (adaptor related protein complex 1 subunit gamma 1)
- SLC16A7 (solute carrier family 16 member 7)
- RBM42 (RNA binding motif protein 42)
- DCAF16 (DDB1 and CUL4 associated factor 16)
- KIF18A (kinesin family member 18A)
- KRABD4 (KRAB domain containing 4)
- CCL2 (C-C motif chemokine ligand 2)
- ADAM10 (ADAM metallopeptidase domain 10)
- B3GNT2 (UDP-GlcNAc:betaGal beta-1,3-N-acetylglucosaminyltransferase 2)
- LOC100127972
- ASB8 (ankyrin repeat and SOCS box containing 8)
- SREK1IP1 (SREK1 interacting protein 1)
- NME6 (NME/NM23 nucleoside diphosphate kinase 6)
- TINF2 (TERF1 interacting nuclear factor 2)
- CRADD (CARD and death domain containing adaptor protein)
- EXOC5 (exocyst complex component 5)
- MAFB (MAF bZIP transcription factor B)
- SIGIRR (single Ig and TIR domain containing)
- MAGT1 (magnesium transporter 1)
- PLEKHA2 (pleckstrin homology domain containing A2)
- NAA15 (N-alpha-acetyltransferase 15, NatA auxiliary subunit)
- EIF2S3 (eukaryotic translation initiation factor 2 subunit gamma)
- ATAD5 (ATPase family AAA domain containing 5)
- ABCA5 (ATP binding cassette subfamily A member 5)
- ANKRD36 (ankyrin repeat domain 36)
- PILRB (paired immunoglobin like type 2 receptor beta)
- WDR5B (WD repeat domain 5B)
- DYM (dymeclin)
- LMNB1 (lamin B1)
- PHKG2 (phosphorylase kinase catalytic subunit gamma 2)
- FES (FES proto-oncogene, tyrosine kinase)
- MMACHC (metabolism of cobalamin associated C)
- PAK1IP1 (PAK1 interacting protein 1)
- THOC1 (THO complex subunit 1)
- SLC16A10 (solute carrier family 16 member 10)
- ZNF124 (zinc finger protein 124)
- TMEM260 (transmembrane protein 260)
- SP140L (SP140 like nuclear body protein)
- MAVS (mitochondrial antiviral signaling protein)
- SMURF2 (SMAD specific E3 ubiquitin protein ligase 2)
- CCNT1 (cyclin T1)
- NRIP3 (nuclear receptor interacting protein 3)
- ATG16L1 (autophagy related 16 like 1)
- MBTD1 (mbt domain containing 1)
- PLAG1 (PLAG1 zinc finger)
- POLR2J2 (RNA polymerase II subunit J2)
- NIP7 (nucleolar pre-rRNA processing protein NIP7)
- WWC2 (WW and C2 domain containing 2)
- KBTBD4 (kelch repeat and BTB domain containing 4)
- ERAP2 (endoplasmic reticulum aminopeptidase 2)
- C11orf68 (chromosome 11 open reading frame 68)
- ODF2 (outer dense fiber of sperm tails 2)
- DEPDC1 (DEP domain containing 1)
- TOPORS (TOP1 binding arginine/serine rich protein, E3 ubiquitin ligase)
- GNL2 (G protein nucleolar 2)
- TAF15 (TATA-box binding protein associated factor 15)
- IGFLR1 (IGF like family receptor 1)
- RPAP2 (RNA polymerase II associated protein 2)
- ZNF12 (zinc finger protein 12)
- PALS2 (protein associated with LIN7 2, MAGUK p55 family member)
- RSRC1 (arginine and serine rich coiled-coil 1)
- ZC2HC1A (zinc finger C2HC-type containing 1A)
- HELLS (helicase, lymphoid specific)
- TMEM184C (transmembrane protein 184C)
- ASAP1-IT1 (ASAP1 intronic transcript 1)
- CAPG (capping actin protein, gelsolin like)
- LAX1 (lymphocyte transmembrane adaptor 1)
- PPP6R3 (protein phosphatase 6 regulatory subunit 3)
- PIGA (phosphatidylinositol glycan anchor biosynthesis class A)
- LMAN1 (lectin, mannose binding 1)
- PLEKHO1 (pleckstrin homology domain containing O1)
- CERT1 (ceramide transporter 1)
- CHKB (choline kinase beta)
- CGGBP1 (CGG triplet repeat binding protein 1)
- MICALL2 (MICAL like 2)
- PRRC1 (proline rich coiled-coil 1)
- NRGN (neurogranin)
- SLC26A2 (solute carrier family 26 member 2)

Gene set: flupentixol-1288
